Gene list: Comprehensive Vitro Insulin Resistance GSE35724 1
Species: Mus musculus
Database: Enrichr library RNAseq Automatic GEO Signatures Mouse
Study: GSE35724
Set type: genes differentially expressed between conditions of a GEO RNA-seq study

Up-regulated or higher (250):
Lgals3bp, Myh9, Csf1, Ifit2, Hmox1, Mybbp1a, Plk2, Parp11, Spred1, Ezr, Nrp2, Tpm4, Ptx3, Adam17, Pakap, Klf6, Ikbke, Fmnl2, H2-K1, Parp14, B2m, Irgm1, Hsph1, Pls3, Tmsb4x,
Myo10, Slc39a14, Frmd4a, Hif1a, Nop56, Gbp2, Ripk2, Capg, Pdgfrl, Tagln2, Samhd1, Xaf1, Clic1, Fas, Actn1, Dstn, Stat1, Ifi202b, Enpp4, Tor3a, Tapbpl, Cmtm3, Vat1, Birc2, Lbp,
Prrx1, Cd44, Cct2, C1ra, Parp9, Ppp1r12a, Itpripl2, Tmsb10, Ggta1, Srgap2, P2rx4, Gbp3, Ccl2, Hsp90aa1, Rars1, Rgl1, Axl, Gbp6, Sh3pxd2b, Lrrk1, Helz2, Tmem176a, Sfxn3, Bst2, Peak1,
Serpina3n, Rbpj, Ccl7, Ctps1, Ampd3, Flnb, Dcp2, Tgif1, Mlkl, Hk1, Slc48a1, Il6st, Nfkbie, Zc3hav1, Gvin2, Ptma, Steap2, Ifi204, Msn, Cd47, Hnrnpa3, Anxa3, Adamts7, Rab3ip, Serpinb6a,
Usp18, Nars1, Lasp1, Ahnak2, Dclk1, Xdh, Stip1, Cyp1b1, Jak2, Epb41l3, Tnfaip3, Daam1, Flna, Cfb, Clcn5, Sema3c, Slc43a3, Hsp90ab1, Antxr1, Il1rap, Ifi203, Ets1, Rhoc, Anxa1, Resf1,
Slc43a2, Casp4, Septin11, Litaf, Igtp, C1s1, Lcn2, Mcc, Ly6c1, Birc3, H2-D1, Vcam1, Ccl9, Anxa4, Tpm1, Sptlc2, Serpine1, Ptges, Casp12, Herc6, Tpm3, App, Plekho2, Cald1, Dtx3l,
Cpsf6, Ube2l6, P4ha2, Anxa2, Stxbp1, Mpeg1, Phldb2, Nqo1, Plscr1, Gbp7, Trp53, Dab2, Osmr, Glipr2, Ubd, Rnf213, Vwa5a, Tbrg1, Ifitm3, S1pr3, Samd9l, Ifi211, Bid, Gpr137b, Uba7,
Tapbp, Iqgap1, Vegfc, Ifngr2, Wsb1, Emp1, Trim12c, Dock4, Znfx1, Saa3, Ttc39c, H2-Q4, Tlr3, Map4, Flt1, Irf1, Cndp2, Cxcl1, Frs2, Tlr2, Rap1b, Sdc3, Susd6, Tap1, Il1rl2,
Rigi, Grem2, Ly6e, Plac8, Gopc, Ly6a, Rab6b, Ddr2, Fbxl5, Ly75, Relb, Tnfrsf23, Abr, Agrn, Parp12, Trim30a, Stat2, Fn1, Aida, Npm1, Serpina3g, Prl2c2, Rcn1, Adm, Tnfaip2,
AI607873, Arhgdib, Eif2ak2, Nup107, Enah, Apobec1, Ugcg, Acsl5, Layn, Pnp, Itgav, Maoa, Mmp3, Irgm2, Scpep1, Slc25a37, Tmem176b, B4galt5, Yeats4, Ifih1, Hmga2, Il1r1, Rnd3, Myof, Adar

Down-regulated or lower (250):
Slc1a5 Alad Clpx Srebf1 Tkt Acat2 Idh3g Fabp5 Echs1 Scarb1 Idh3a Cox6c Igfbp4 Ralgds Cox7a2 Fmo1 Uck1 Bscl2 Cyb5b Sdhd Tmem134 Adamts12 Fam13a Ndufs1 Anxa8
Mxd4 Cdkn2c Pccb Lpin1 Adipor2 Acadm Aldh4a1 Scd2 Ormdl3 Ndufb10 Cox4i1 Tob2 Slc35e3 Tmcc3 Naaa Epb41l1 Cox7c Orm1 Sdha Abcg1 Gstz1 Mknk2 Csad Scp2 Slc25a1
Coq5 Slc27a1 Agpat3 Ltbp3 Cpt2 Plin1 Adam12 Agpat2 Hadhb Retsat Mfsd12 Lgals12 Cebpg Nat8l Hibadh Lpcat3 Derl1 Ucp2 Thra Dgat2 Nudt12 Aspn Coq8a Tmem135 Dgat1
Itga6 Ivd Prkaca Cyc1 Sfxn1 Ankef1 Atp5f1b Ndufb11 Cox8a Pcca Apoc1 Fads1 Ndufv3 Fcgrt Cldn15 Fgfr2 Mpc2 Cebpa Mccc2 Cnst Slc1a3 S100a1 Atp5f1d Uqcrc2 Atp5f1a
Prnp Mcam Acad11 A530016L24Rik Glul Atp5mf Fabp4 Cib2 Miga2 Gm6166 Eci1 Mpc1 Acsl1 Cbr2 Bag4 Acads Bcat2 Gramd1b Cat Arxes2 Sort1 Rgs2 Prxl2a Paqr4 Hadh
Cavin2 Pank3 Cs Insig1 Abhd5 Foxo1 Selenop Ypel3 Alas1 Gcsh Acaa2 Tmem120a Uqcrc1 Gpt Coq9 Scd1 Pygb Ca5b Akt2 Dbi Ptn Qdpr Etfa Tns1 Acaca
Gnpat Cers4 Ndufb8 Taldo1 Echdc2 Slc2a4 Uqcrfs1 Fam117a Atp5mg Pgrmc2 Cidec Psat1 Uqcr10 Cisd1 Stom Slc5a6 Mylip Uqcr11 Fitm2 MARC2 Sack1a Slc25a19 Pnpla2 Psma1 Oplah
Tst Slc25a10 Cluh Igf2 C4b Pcx Mdh2 Retn Etfb Bckdha Coasy Impdh1 St3gal4 Ndufv1 Lars2 Crat Ech1 Pmvk Lpl Acadsb Gas1 Mdh1 Dlat Aco1 Ndufa6
Ralgapa2 Plcb1 Decr1 Sbsn Aldh6a1 Echdc1 Hacd2 Micall1 Gpd1 Pdhb Mpst Apmap Ak2 Thrsp Adipoq Sult1a1 Idh1 Zbtb7b Mccc1 Adhfe1 Lipe Sigmar1 Fasn Idh3b Chchd2
Ywhab Ppp2r1b Pex13 Gpam Dhcr24 Aldh2 Pink1 Lias Mgst1 Atp5me Acat1 Mgst3 Enpp2 Aco2 Cfd Acadvl Lrig1 Por Idh2 Hadha Etfdh Hsd17b10 Pim3 Atp5mc3 Sh3pxd2a
